Organism: Homo sapiens
Source: Enrichr library LINCS L1000 Chem Pert
Set type: genes differentially expressed after treatment with a drug or compound
Resource: https://clue.io/

Up-regulated or higher (110):
- ADAMTS8 (ADAM metallopeptidase with thrombospondin type 1 motif 8)
- ADAR (adenosine deaminase RNA specific)
- ADH5 (alcohol dehydrogenase 5 (class III), chi polypeptide)
- AGPAT4 (1-acylglycerol-3-phosphate O-acyltransferase 4)
- AKR1C2 (aldo-keto reductase family 1 member C2)
- ALAS1 (5'-aminolevulinate synthase 1)
- ALDH3A1 (aldehyde dehydrogenase 3 family member A1)
- ANK1 (ankyrin 1)
- ANKRA2 (ankyrin repeat family A member 2)
- ANXA2 (annexin A2)
- APIP (APAF1 interacting protein)
- APOE (apolipoprotein E)
- ARF3 (ARF GTPase 3)
- ARHGAP33 (Rho GTPase activating protein 33)
- ATP2B1 (ATPase plasma membrane Ca2+ transporting 1)
- ATP6V0A2 (ATPase H+ transporting V0 subunit a2)
- C10orf95 (chromosome 10 open reading frame 95)
- CACNA1D (calcium voltage-gated channel subunit alpha1 D)
- CAMK2B (calcium/calmodulin dependent protein kinase II beta)
- CCDC144A (coiled-coil domain containing 144A)
- CCKAR (cholecystokinin A receptor)
- CCNA2 (cyclin A2)
- CDKN1C (cyclin dependent kinase inhibitor 1C)
- CELA3B (chymotrypsin like elastase 3B)
- CERS4 (ceramide synthase 4)
- CHMP6 (charged multivesicular body protein 6)
- CHRDL1 (chordin like 1)
- COL1A1 (collagen type I alpha 1 chain)
- CORO1A (coronin 1A)
- CST6 (cystatin E/M)
- CXCL11 (C-X-C motif chemokine ligand 11)
- DCTD (dCMP deaminase)
- DDX52 (DExD-box helicase 52)
- DGAT1 (diacylglycerol O-acyltransferase 1)
- DHRS12 (dehydrogenase/reductase 12)
- DICER1 (dicer 1, ribonuclease III)
- DLGAP4 (DLG associated protein 4)
- DMTN (dematin actin binding protein)
- DNAH6 (dynein axonemal heavy chain 6)
- DNMT3L (DNA methyltransferase 3 like)
- DPM3 (dolichyl-phosphate mannosyltransferase subunit 3, regulatory)
- EDDM3B (epididymal protein 3B)
- EDEM2 (ER degradation enhancing alpha-mannosidase like protein 2)
- EDEM3 (ER degradation enhancing alpha-mannosidase like protein 3)
- EFCAB11 (EF-hand calcium binding domain 11)
- EGFR (epidermal growth factor receptor)
- EIF4G3 (eukaryotic translation initiation factor 4 gamma 3)
- EMC8 (ER membrane protein complex subunit 8)
- EMG1 (EMG1 N1-specific pseudouridine methyltransferase)
- EPAS1 (endothelial PAS domain protein 1)
- EPCAM (epithelial cell adhesion molecule)
- EPHA3 (EPH receptor A3)
- FAM182B (family with sequence similarity 182 member B)
- FAS (Fas cell surface death receptor)
- FBXL6 (F-box and leucine rich repeat protein 6)
- FIS1 (fission, mitochondrial 1)
- FKBP1A (FKBP prolyl isomerase 1A)
- FOXG1 (forkhead box G1)
- FXYD5 (FXYD domain containing ion transport regulator 5)
- GADD45A (growth arrest and DNA damage inducible alpha)
- GALNT3 (polypeptide N-acetylgalactosaminyltransferase 3)
- GBP1 (guanylate binding protein 1)
- GDF10 (growth differentiation factor 10)
- GHR (growth hormone receptor)
- GNAI3 (G protein subunit alpha i3)
- GNB5 (G protein subunit beta 5)
- GOLGA1 (golgin A1)
- GPRASP3 (G protein-coupled receptor associated sorting protein family member 3)
- GRIK5 (glutamate ionotropic receptor kainate type subunit 5)
- GSTA3 (glutathione S-transferase alpha 3)
- GTF2E2 (general transcription factor IIE subunit 2)
- H2AX (H2A.X variant histone)
- HBB (hemoglobin subunit beta)
- HSPA13 (heat shock protein family A (Hsp70) member 13)
- HSPH1 (heat shock protein family H (Hsp110) member 1)
- HTR5A (5-hydroxytryptamine receptor 5A)
- IL16 (interleukin 16)
- IQGAP1 (IQ motif containing GTPase activating protein 1)
- ISYNA1 (inositol-3-phosphate synthase 1)
- ITGB3 (integrin subunit beta 3)
- KCNK7 (potassium two pore domain channel subfamily K member 7)
- KRT84 (keratin 84)
- LEP (leptin)
- LEPR (leptin receptor)
- LOC100508797
- MELK (maternal embryonic leucine zipper kinase)
- NFIB (nuclear factor I B)
- NOTCH1 (notch receptor 1)
- NR2F6 (nuclear receptor subfamily 2 group F member 6)
- PAPOLB (poly(A) polymerase beta)
- PCDH1 (protocadherin 1)
- PLPBP (pyridoxal phosphate binding protein)
- PLS1 (plastin 1)
- POGLUT2 (protein O-glucosyltransferase 2)
- POLG2 (DNA polymerase gamma 2, accessory subunit)
- PPIL2 (peptidylprolyl isomerase like 2)
- PPP6R1 (protein phosphatase 6 regulatory subunit 1)
- PRSS3 (serine protease 3)
- PTPRC (protein tyrosine phosphatase receptor type C)
- SGCB (sarcoglycan beta)
- SKIC2 (SKI2 subunit of superkiller complex)
- SLC2A6 (solute carrier family 2 member 6)
- SLCO5A1 (solute carrier organic anion transporter family member 5A1)
- SPAG7 (sperm associated antigen 7)
- ST3GAL6 (ST3 beta-galactoside alpha-2,3-sialyltransferase 6)
- SYNGR3 (synaptogyrin 3)
- VWA7 (von Willebrand factor A domain containing 7)
- WASHC3 (WASH complex subunit 3)
- ZNF451 (zinc finger protein 451)
- ZNF586 (zinc finger protein 586)

Down-regulated or lower (112):
ACOT7 ACSL5 ACTB ACTR5 ADAM5 ADGRE3 ADGRE5 AKT1 AMD1 AMH ANKHD1 ANKRD36BP2 ANXA2P3 APAF1 APOBEC1 ARHGAP26 ARL4A ASGR2 ASIC3 AUP1 AURKA BAD C1QBP C2CD2 CABIN1
CAPN2 CBX4 CCNH CD44 CDV3 CENPC CHRNA3 CLCA1 CLIC3 CNIH1 CNOT6 CNPY2 COA1 COBLL1 CRIPT CROCC CSTF1 CTTN CYP1A1 DCAKD DKFZP434A062 DNPH1 DOK1 DPY19L2P2 DUSP4
EAF2 EED EFCAB14 EFHD1 EIF1 EML3 FBLN2 FBXL5 FERMT2 FGFR2 GDI2 GLOD4 GPR161 HFE HGF HILPDA HR44 HUWE1 ICA1 ID2 INF2 ING1 ITGB4 ITIH4 JMJD6
KNOP1 LAMC3 LILRB3 LSR LYRM1 MBNL2 ME2 MFNG MYL9 NUP133 NUP93 OLFML2B OR10J1 OXCT1 PAICS PCLAF POLR1HASP PSMB1 RBM48 RFX5 RGS9 RRN3 SGF29 SHB SLF2
SMNDC1 SNCA TCEA2 TIMM17B TMEM242 TOX4 TRAPPC6A UBE2L6 UBE3B UBR7 ULK2 VPS72

Gene list: CPC019 VCAP 24H-BRD-A94377914-10.0
